Gene set: CRCGN015_MCF10A_48H:D16
Species: Homo sapiens
Database: Harmonizome dataset Carcinogenome Chemical Perturbation Carcinogenicity Signatures
Description: n-butyl chloride 102.99 um perturbation at 48 h in MCF10A (Carcinogenome)
Set type: small molecule perturbation
Association: gene-small molecule perturbation associations by differential expression of gene following small molecule perturbation
Measurement: gene expression by L1000 assay

Increased expression (10):
S100A4 SSBP2 GRWD1 ABL1 CIRBP SNX11 NOP53 HERC6 TRMT112 TAC4

Decreased expression (5):
- VDAC1 (voltage dependent anion channel 1)
- PGAM4 (phosphoglycerate mutase family member 4)
- VPS28 (VPS28 subunit of ESCRT-I)
- TM9SF3 (transmembrane 9 superfamily member 3)
- MSMO1 (methylsterol monooxygenase 1)
